CRCGN014_HEPG2_24H:J23
Homo sapiens, Harmonizome dataset Carcinogenome Chemical Perturbation Carcinogenicity Signatures

9-ethyl-9h-carbazol-3-amine hydrochloride 40.0 um perturbation at 24 h in HEPG2 (Carcinogenome)

Set type: small molecule perturbation
Association: gene-small molecule perturbation associations by differential expression of gene following small molecule perturbation
Measurement: gene expression by L1000 assay

Increased expression (41):
- CCDC85B (coiled-coil domain containing 85B)
- CNPY3 (canopy FGF signaling regulator 3)
- SQOR (sulfide quinone oxidoreductase)
- VAT1 (vesicle amine transport 1)
- UBQLN2 (ubiquilin 2)
- PHKA1 (phosphorylase kinase regulatory subunit alpha 1)
- MTHFD2 (methylenetetrahydrofolate dehydrogenase (NADP+ dependent) 2, methenyltetrahydrofolate cyclohydrolase)
- CYCS (cytochrome c, somatic)
- GFOD1 (Gfo/Idh/MocA-like oxidoreductase domain containing 1)
- INPP1 (inositol polyphosphate-1-phosphatase)
- INPP4B (inositol polyphosphate-4-phosphatase type II B)
- RAP1GAP (RAP1 GTPase activating protein)
- HERC6 (HECT and RLD domain containing E3 ubiquitin protein ligase family member 6)
- MYC (MYC proto-oncogene, bHLH transcription factor)
- RFNG (RFNG O-fucosylpeptide 3-beta-N-acetylglucosaminyltransferase)
- CLPX (caseinolytic mitochondrial matrix peptidase chaperone subunit X)
- ZFP36 (ZFP36 zinc finger CCCH-type)
- CDPF1 (cysteine rich DPF motif domain containing 1)
- TXNRD1 (thioredoxin reductase 1)
- MYLK (myosin light chain kinase)
- IKZF1 (IKAROS family zinc finger 1)
- STAP2 (signal transducing adaptor family member 2)
- CTSL (cathepsin L)
- PCK2 (phosphoenolpyruvate carboxykinase 2, mitochondrial)
- TIMM22 (translocase of inner mitochondrial membrane 22)
- NANOS3 (nanos C2HC-type zinc finger 3)
- DDIT4 (DNA damage inducible transcript 4)
- PLSCR1 (phospholipid scramblase 1)
- PRR15L (proline rich 15 like)
- ITFG1 (integrin alpha FG-GAP repeat containing 1)
- GTF2E2 (general transcription factor IIE subunit 2)
- NPDC1 (neural proliferation, differentiation and control 1)
- AARS1 (alanyl-tRNA synthetase 1)
- MYO18A (myosin XVIIIA)
- EIF4EBP1 (eukaryotic translation initiation factor 4E binding protein 1)
- MTERF3 (mitochondrial transcription termination factor 3)
- CCDC92 (coiled-coil domain containing 92)
- APOC1 (apolipoprotein C1)
- MVP (major vault protein)
- NEMF (nuclear export mediator factor)
- ATP6V1E1 (ATPase H+ transporting V1 subunit E1)

Decreased expression (45):
- ST6GALNAC2 (ST6 N-acetylgalactosaminide alpha-2,6-sialyltransferase 2)
- LDHD (lactate dehydrogenase D)
- ZNF586 (zinc finger protein 586)
- POLR2I (RNA polymerase II subunit I)
- ANKRD10 (ankyrin repeat domain 10)
- TMCO1 (transmembrane and coiled-coil domains 1)
- KDM3A (lysine demethylase 3A)
- CCNB2 (cyclin B2)
- ZMIZ1 (zinc finger MIZ-type containing 1)
- PLCB3 (phospholipase C beta 3)
- CDK1 (cyclin dependent kinase 1)
- PLEKHJ1 (pleckstrin homology domain containing J1)
- TLR4 (toll like receptor 4)
- FBXL12 (F-box and leucine rich repeat protein 12)
- PLK1 (polo like kinase 1)
- CASP7 (caspase 7)
- BIRC5 (baculoviral IAP repeat containing 5)
- MYBL2 (MYB proto-oncogene like 2)
- MELK (maternal embryonic leucine zipper kinase)
- PGAM4 (phosphoglycerate mutase family member 4)
- PPP2R3C (protein phosphatase 2 regulatory subunit B''gamma)
- HAT1 (histone acetyltransferase 1)
- ZNF274 (zinc finger protein 274)
- BNIP3L (BCL2 interacting protein 3 like)
- NGRN (neugrin, neurite outgrowth associated)
- SLC35B1 (solute carrier family 35 member B1)
- GNAS (GNAS complex locus)
- ICAM3 (intercellular adhesion molecule 3)
- UBE2C (ubiquitin conjugating enzyme E2 C)
- LSM6 (LSM6 homolog, U6 small nuclear RNA and mRNA degradation associated)
- RNASE7 (ribonuclease A family member 7)
- AURKB (aurora kinase B)
- FHL2 (four and a half LIM domains 2)
- SUPV3L1 (Suv3 like RNA helicase)
- PSRC1 (proline and serine rich coiled-coil 1)
- VBP1 (VHL binding protein 1)
- POLR1A (RNA polymerase I subunit A)
- ASTE1 (asteroid structure-specific endonuclease 1)
- HYOU1 (hypoxia up-regulated 1)
- SEC61A1 (SEC61 translocon subunit alpha 1)
- PRKD3 (protein kinase D3)
- NUP85 (nucleoporin 85)
- SNX11 (sorting nexin 11)
- LSM5 (LSM5 homolog, U6 small nuclear RNA and mRNA degradation associated)
- MTNAP1 (mitochondrial nucleoid associated protein 1)
